Organism: Homo sapiens
Source: Enrichr library LINCS L1000 Chem Pert
Set type: genes differentially expressed after treatment with a drug or compound
Resource: https://clue.io/

Up-regulated or higher (143):
AASS, ABCA1, ACTG1, ADCYAP1, ADH5, ADRA1A, AKAP9, AKIRIN2-AS1, ALDOB, ALOX5AP, AMACR, ANKRA2, ANKRD12, APEH, APOA1, ARHGAP25, ARHGEF3, ARPC2, ASB4, ASXL2, ATG3, ATP6V0A2, ATRAID, AZGP1P1, B9D2,
BBS4, BHLHE40, BIRC3, BNC2, C11ORF48, CACFD1, CACNB1, CACNG5, CAPG, CAPZA2, CCHCR1, CD81, CDC40, CDC42EP4, CDHR1, CDV3, CEP68, CFH, CHEK1, CLN3, CLU, COL4A3, CRBN, CREB1, CREB3L1,
CSF3R, CSPG5, DEXI, DICER1, DKFZP434A062, DMAC2L, DNAI2, DNASE1L1, DTNA, DYRK1B, EDEM3, EIF3B, ELAC2, ELAVL1, ENDOU, ENSA, EP300, ERAP1, ERGIC3, ERLIN1, ESD, ESR1, ETV2, FAM149B1, FAM153A,
FBLN1, FBXL12, FDFT1, FOXC2, GAS2, GPR65, GRID2, GRN, HEBP1, HEMK1, HLF, HLTF, HNRNPA3, HNRNPH2, HSPG2, HSPH1, HTR5A, IL16, JPT2, KAT7, KCNJ12, KHDRBS3, KNL1, LOXL1, LYRM1,
ME2, MELK, MIA2, MPIG6B, MVB12B, NALF1, NOSIP, NRXN2, OGT, PKP3, PLCE1, PMM2, PMS2P5, POLR1HASP, PPAN, PROS1, PRPF18, PRY, PTK2B, RAC2, RBMX, RENBP, SH3BP5, SMC1A, SYNGR3,
SYNRG, TANC2, TANK, TBC1D1, TLCD3A, TMEM258, UBQLN2, VWA7, XYLB, ZNF839, ZNF84, ZNF93, ZNHIT1, ZNRF4, ZP2, ZPBP, ZRSR2, ZWINT

Down-regulated or lower (109):
- CTTN (cortactin)
- DUSP3 (dual specificity phosphatase 3)
- GRM8 (glutamate metabotropic receptor 8)
- IPO13 (importin 13)
- PRMT8 (protein arginine methyltransferase 8)
- ARL6IP4 (ARF like GTPase 6 interacting protein 4)
- ADCY9 (adenylate cyclase 9)
- MIF (macrophage migration inhibitory factor)
- ZNF862 (zinc finger protein 862)
- COCH (cochlin)
- NUBP2 (NUBP iron-sulfur cluster assembly factor 2, cytosolic)
- CCDC15 (coiled-coil domain containing 15)
- CD164 (CD164 molecule)
- SYNE2 (spectrin repeat containing nuclear envelope protein 2)
- CAPZB (capping actin protein of muscle Z-line subunit beta)
- CDC25A (cell division cycle 25A)
- ATP8B2 (ATPase phospholipid transporting 8B2)
- LRRC41 (leucine rich repeat containing 41)
- CALM1 (calmodulin 1)
- WIPF2 (WAS/WASL interacting protein family member 2)
- ANKHD1 (ankyrin repeat and KH domain containing 1)
- FMO2 (flavin containing dimethylaniline monoxygenase 2)
- AKR1C1 (aldo-keto reductase family 1 member C1)
- NRP1 (neuropilin 1)
- ARHGEF17 (Rho guanine nucleotide exchange factor 17)
- AASDHPPT (aminoadipate-semialdehyde dehydrogenase-phosphopantetheinyl transferase)
- EBP (EBP cholestenol delta-isomerase)
- ABCC6 (ATP binding cassette subfamily C member 6)
- DNAJA2 (DnaJ heat shock protein family (Hsp40) member A2)
- STAT5B (signal transducer and activator of transcription 5B)
- ANKRD2 (ankyrin repeat domain 2)
- ADAM5 (ADAM metallopeptidase domain 5 (pseudogene))
- FKBP4 (FKBP prolyl isomerase 4)
- PSMB10 (proteasome 20S subunit beta 10)
- BBLN (bublin coiled coil protein)
- TNFRSF4 (TNF receptor superfamily member 4)
- DCP1A (decapping mRNA 1A)
- CD6 (CD6 molecule)
- CDK9 (cyclin dependent kinase 9)
- IL1R1 (interleukin 1 receptor type 1)
- BAHD1 (bromo adjacent homology domain containing 1)
- HOXD10 (homeobox D10)
- CALCRL (calcitonin receptor like receptor)
- ASMT (acetylserotonin O-methyltransferase)
- TRPM3 (transient receptor potential cation channel subfamily M member 3)
- MTCL1 (microtubule crosslinking factor 1)
- EIF4EBP1 (eukaryotic translation initiation factor 4E binding protein 1)
- CDS2 (CDP-diacylglycerol synthase 2)
- FZR1 (fizzy and cell division cycle 20 related 1)
- POP4 (POP4 ribonuclease P/MRP subunit)
- ARHGAP35 (Rho GTPase activating protein 35)
- GPD2 (glycerol-3-phosphate dehydrogenase 2)
- IHH (Indian hedgehog signaling molecule)
- PMS2P1 (PMS1 homolog 2, mismatch repair system component pseudogene 1)
- CTSD (cathepsin D)
- EEF1D (eukaryotic translation elongation factor 1 delta)
- CD7 (CD7 molecule)
- CLEC5A (C-type lectin domain containing 5A)
- CDK16 (cyclin dependent kinase 16)
- ALDOA (aldolase, fructose-bisphosphate A)
- ESRRA (estrogen related receptor alpha)
- CLN5 (CLN5 lysosomal BMP synthase)
- NIBAN1 (niban apoptosis regulator 1)
- ALDH6A1 (aldehyde dehydrogenase 6 family member A1)
- ATP9A (ATPase phospholipid transporting 9A)
- DYNLL1 (dynein light chain LC8-type 1)
- ADGRB1 (adhesion G protein-coupled receptor B1)
- ITGB5 (integrin subunit beta 5)
- CAPRIN1 (cell cycle associated protein 1)
- ACKR4 (atypical chemokine receptor 4)
- GINS3 (GINS complex subunit 3)
- CLCNKB (chloride voltage-gated channel Kb)
- TRAPPC6A (trafficking protein particle complex subunit 6A)
- CAPNS1 (calpain small subunit 1)
- IGSF3 (immunoglobulin superfamily member 3)
- RAB27A (RAB27A, member RAS oncogene family)
- GUCY1A2 (guanylate cyclase 1 soluble subunit alpha 2)
- TMCO1 (transmembrane and coiled-coil domains 1)
- FBRS (fibrosin)
- RETREG2 (reticulophagy regulator family member 2)
- NRCAM (neuronal cell adhesion molecule)
- CASP10 (caspase 10)
- EID1 (EP300 interacting inhibitor of differentiation 1)
- ATP2A3 (ATPase sarcoplasmic/endoplasmic reticulum Ca2+ transporting 3)
- ANKRD49 (ankyrin repeat domain 49)
- EPB41L1 (erythrocyte membrane protein band 4.1 like 1)
- MSH6 (mutS homolog 6)
- CD80 (CD80 molecule)
- ACTL7A (actin like 7A)
- GATA3 (GATA binding protein 3)
- EMC9 (ER membrane protein complex subunit 9)
- ALDH3B1 (aldehyde dehydrogenase 3 family member B1)
- ZNF451 (zinc finger protein 451)
- COPB2 (coat protein complex I subunit beta 2)
- ABCC8 (ATP binding cassette subfamily C member 8)
- KCND2 (potassium voltage-gated channel subfamily D member 2)
- DPY19L1 (dpy-19 like C-mannosyltransferase 1)
- DBP (D-box binding PAR bZIP transcription factor)
- BABAM2 (BRISC and BRCA1 A complex member 2)
- CAPN6 (calpain 6)
- TAF7L (TATA-box binding protein associated factor 7 like)
- CCDC33 (coiled-coil domain containing 33)
- ALDOB (aldolase, fructose-bisphosphate B)
- GAR1 (GAR1 ribonucleoprotein)
- MNAT1 (MNAT1 component of CDK activating kinase)
- GPR161 (G protein-coupled receptor 161)
- AARSD1 (alanyl-tRNA synthetase domain containing 1)
- PLSCR1 (phospholipid scramblase 1)
- AK2 (adenylate kinase 2)

Set: CPC008 MCF7 24H-ncgc00167398-02-10.0
